CPC006 A375 24H-pp-110-22.2
Homo sapiens, Enrichr library LINCS L1000 Chem Pert

Set type: genes differentially expressed after treatment with a drug or compound
Resource: https://clue.io/

Up-regulated or higher (185):
PPFIBP2, ATF2, YME1L1, MATCAP2, RAD50, POP4, CYP4B1, IFT81, KDM5B, HRH1, INPP5B, ZNF430, CALU, PGGT1B, CTSZ, PLPBP, H1-10, KIAA0894, NPM1, ABAT, RELB, TAF1A, PPP2R5D, ALPK1, FASTKD2,
GET3, IL5RA, RNPS1, DTX2, GRIN1, NPFFR1, DEFB1, KRT84, ALDH1L1, ASTN2, TBC1D1, MARS1, PRDM5, RPS20, EI24, CCHCR1, H3C3, SPICE1, NRG1, JAG2, PPP1CB, CAV2, DENND2A, GREM1, CYTH1,
HFE, DNMT3L, NPR2, DBI, KCND2, IGF1R, TG, TCTA, TNFAIP8, NCAM1, SIGLEC8, ODR4, DYNC1LI2, CYP2A7P1, KIF22, PIP4K2A, HIC2, CBLL1, CMAS, BIN3-IT1, KIFC3, HECTD4, ATP1B1, CLPX, IFRD1,
CCDC91, AKR1C2, BRD3OS, IQCK, HERC5, ESM1, DUSP7, GART, TCF12, EXOSC4, CRH, RANBP9, CYP2E1, CSNK1A1, RTN3, ANAPC5, NR4A3, HBB, ADNP, MAPRE3, CA3, PRKCI, CCND2, CAPN10, NUDT2,
NR0B2, NVL, CASP1, FAM135A, HUS1, NPY4R, ACTG1, PSMD8, APRT, GABPB1, NR3C1, ZNF451, GJD2, ASCL1, TAOK2, COMT, INPP5D, ZNF10, NTRK1, ARHGEF17, ABI2, FEM1B, AKT2, RTL8C, CCNA2,
EYA2, PPFIBP1, ARSD, IFNW1, FAM182B, WSB1, DSTNP2, FOXN3, FCAR, ITGB1BP1, TMEM39A, TANC2, GPHN, CDS2, TCP11L1, DCAF6, P4HA2, OGT, ICOS, EBP, GSTT4, ADARB2, IDUA, FOXM1, IFT74,
ABI3BP, IFT122, FZD9, PRR14, PPIA, ADIPOR2, OGFRL1, FEZ2, ITPR1, ACTL7A, ANK1, DST, GPC4, DCAF11, CDC25B, ANXA2P2, EPOR, ZNF148, ANXA2P1, KLHL20, ETV2, TIMP3, HOMER2, NRIP3, NOX4,
ACD, ITGB5, DUSP22, PNP, TMT1A, MACO1, NR0B1, SYNRG, PCNA, TAX1BP1

Down-regulated or lower (312):
AAK1, ABCD1, ABHD2, ACOT13, ACTB, ACTG1, ACTR5, ADAM5, ADAMTS2, ADCY1, ADCY2, ADGRE3, ADRB2, AKR1C1, AKT1, ALAD, ALDOB, ALOX12, ALOX12B, AMD1, AMH, AMZ2, ANKHD1, ANKLE2, ANKRD27,
ANKRD36BP2, ANKRD55, ANO10, ANXA3, ANXA5, AP1M2, AP4S1, APAF1, APC2, APP, APPBP2, AQP1, ARFIP1, ARHGAP25, ARHGAP26, ARHGDIB, ARHGEF10, ARHGEF40, ARIH2, ARL1, ARL2, ARL4C, ARMC8, ARMC9, ARRB2,
ARSB, ASB1, ASIC2, ASNS, ASXL1, ATG4B, ATP2B1, ATP5MJ, ATP6AP2, ATP6V0C, ATP6V1D, ATP8B4, ATP9A, AURKA, B3GAT3, BABAM2, BACH1, BCAT1, BCL2L1, BCL3, BCL6, BCL7A, BCR, BFSP2, BLCAP,
BOP1, BRD3, BSPRY, BTN3A1, BUB1, C1orf159, C2, C22orf31, C2CD2, C7, CA4, CACFD1, CACNA2D1, CADM4, CALM1, CALML4, CALR, CARMIL1, CASP10, CCL18, CCPG1, CD163, CD47, CD6, CD84,
CD86, CDC123, CDC14A, CDC14B, CDC16, CDC40, CDH18, CDK17, CDK2, CDKL5, CDKN2D, CENPA, CENPC, CENPM, CEP131, CEP72, CES3, CETP, CFLAR, CHAF1B, CHAT, CHD9, CHI3L1, CHMP1B, CHMP6,
CHRNA4, CHST3, CIAO3, CIC, CLDN7, CLDN9, CLIC3, CLTC, CNIH1, CNN3, CNOT4, CNPY2, CNTLN, COA1, COBLL1, COL10A1, COL11A2, COL4A6, COL5A1, COPE, COX5B, CPNE6, CRK, CROCC, CUL4A,
CYB5R3, CYP19A1, CYP2D6, CYP3A43, DAXX, DBN1, DCAKD, DDOST, DDX5, DEGS1, DENND5A, DENND6B, DEPDC5, DFFA, DLX4, DNAJC1, DNAJC9, DOK4, DPAGT1, DSCC1, DUSP3, DYNC1H1, EED, EGFL6, EGFR,
EIF3M, EIF4EBP1, EIF4G1, ELAVL3, ELF5, ELMO1, ELOVL5, EML3, ENPP1, EPHA4, EPO, EPS8L2, ERI2, ESRRA, ETFDH, EXOSC2, EXOSC4, EXT2, FADS3, FAM149B1, FAM215A, FAM50A, FBXW4P1, FERMT2, FGF18,
FGF5, FGFR2, FIRRM, FKBP15, FKBP6, FN3KRP, FOLH1, FPGT, FRAT1, FRAT2, FUBP1, FXYD3, FXYD5, GABPB1, GABRA5, GABRG2, GAK, GAP43, GAPDH, GAS7, GDF2, GFI1B, GGTLC2, GIP, GK,
GLP2R, GMIP, GMPR2, GNAS, GNB3, GNPDA1, GOLGA7, GPATCH3, GPLD1, GPR25, GPX7, GRAMD1C, GRK3, GRN, GTF2A1, GTPBP4, GUCA2B, GUCY1A2, H2AC6, H2AC8, H2AZ2, H2BC5, H2BC9, HAMP, HCG4,
HCN2, HDAC6, HFE, HLA-B, HLA-DMA, HMG20B, HMGCS1, HNRNPC, HOXC4, HROB, IKBKE, IL1B, ITGB5, JMJD6, KHDC4, KIF14, KIFBP, LINC01565, LSR, MELK, MRM2, MYL9, NENF, NOP14-AS1, NUSAP1,
OPLAH, OXCT1, PIGB, PIP4K2B, PLOD3, PPIL2, PPP1R13B, PSME2, PTPN21, PTPRC, RBM15B, RBM48, RETREG2, RNMT, RPN1, RRP8, RTL10, RUVBL1, SACK1E, SATB1, SCAND1, SH3BP5, SLC25A16, SLC35F2, SLC35F6,
SLC37A4, SMC4, STAT5B, TEDC2, TFDP1, TGFBR2, TIMM17B, TOR1A, TRAM2, WASF3, YJU2, ZC2HC1C
